# CPC014 VCAP 24H-trichostatin a-10.0

Organism: Homo sapiens
Source: Enrichr library LINCS L1000 Chem Pert
Set type: genes differentially expressed after treatment with a drug or compound
Resource: https://clue.io/

Up-regulated or higher (145):
AHCYL2 DPYSL4 RAB3GAP2 GNAT1 ITGB3 DCTD GNAI3 PRCP ADAMTS8 ACAT2 MIS18A PACC1 CACNB2 NPR2 DR1 NR2F6 DHRS12 ZNF816 ALMS1 NPY COPZ1 ATG10 AASS ADCYAP1 AVP
LOXL2 AURKA CCNA1 HSPH1 PNP PIN1P1 EPHA3 ACAA2 CLEC16A APLP1 TMEM97 GPD2 TIMP2 PNLIPRP2 PSEN2 RALBP1 GHR TGM2 CAPN10 NFIB GADD45A DTL NOTCH1 APLNR ST3GAL6
CXCL3 ANK1 ADH5 SPAG7 ITGB4 CACNA1D CCDC59 DNMT3L GLI2 BMP15 HDC ABCA5 CDV3 AKAP9 MACO1 CNMD TLR5 EDEM2 IMPG1 IFNA2 TMEM223 AKR1C3 SRCAP WWC2 SLC17A7
RASA1 FAM234B DDX52 ARHGAP22 OPRM1 DMTN DICER1 ARHGDIA POGLUT2 LSM14A PIGH PLPBP KAT7 ARHGAP19 DDX27 BEST2 APIP COL1A1 KIF3B BBIP1 SLC2A6 CCKAR ITGA8 RFC5 MAP3K4
CACNA1I CHMP6 EPCAM NPAS2 GDF10 APOL1 BZW1 DYRK1B SNHG20 CFH IPO9 APOE MELK SLCO5A1 LEPR XPNPEP2 EPS8L1 HTR3A ALDOB EPS15 ATP6V0E1 GSC2 PMPCA KDM4A STUM
PPP1R15A PRKCQ PRY LHX3 ANKRA2 AKR1C2 DNAH6 GTF2E2 RENBP QKI INHBE REG1A PIGF FOXC2 ZNF814 WASHC3 ARHGAP12 EPB41L1 VWA7 ZNF586

Down-regulated or lower (201):
DPYD, HSD17B12, CROCC, VIPAS39, DHRS2, PAFAH1B1, DPY19L2P2, ETS2, TRAPPC6A, ZNHIT6, INF2, SGF29, ARFGEF1, FBP2, SNCA, BTN3A1, TPD52L2, ME2, MOG, GH1, ASGR2, ICA1, AASDHPPT, CNTLN, ARL4C,
CYB5B, DIAPH1, AGPAT5, PRB1, CAPN2, ABHD3, CPNE1, CTNND1, ASIC3, ATP8B2, MYBL2, CRIPT, PIGK, CENPC, FN3K, FETUB, CCNH, CD84, CBX8, CD24, CASP2, SLC25A46, MYL9, ADRB2, FAM13A,
KCNJ14, SMNDC1, BRD4, GLOD4, FBLN2, CALML3, DCAF7, BLCAP, CNPY2, LSR, KCNJ13, AKT1, RECK, SPTAN1, DOK1, NIBAN1, HLA-DMA, CNOT6, FBN2, LINC01558, SNTB2, COL6A1, KNOP1, ADGRE5, LYRM1,
EZR, ATP7A, ZC2HC1C, NDUFAF5, ZNF783, LINC00574, RACK1, ACTB, CHD9, HFE, YRDC, ACSBG1, CSTF1, ATP9A, CASP3, FERMT2, JMJD6, TIMM17B, CSGALNACT2, ERLIN1, G6PC2, NIPSNAP1, ATP4B, C2CD2, NUP210,
BLK, GK2, RAI14, DOK4, CDKL5, DPH5, CRHR2, ARHGEF12, RFX5, CES3, GAR1, FAM120A, GBX1, ATG12, GRM1, ATP2C1, JPT2, EIF3G, EML3, BMAL1, AMD1, BCAT1, CSNK1G1, MTFR1, CRK,
GAPDH, FGFR2, HILPDA, FTSJ1, ACSL5, HGF, EIF1, ILRUN, ATP2A3, CNGB1, RBM48, RIDA, OXCT1, GRK3, NUS1P3, CAMK2G, CASP6, P2RY13, CYP2A7P1, CHIC2, BOP1, CADM4, ACTR5, CLINT1, DNAJC24,
HEG1, ZNHIT2, BAD, TRPV6, EAF2, RBM12B-AS1, PIGB, EED, SHB, KARS1, RPL39L, CR2, CCDC88A, BRD3, ZMYM2, ZNF79, SLF2, CYP1A1, CDKN2D, DUSP3, GZMB, HMG20B, RGCC, SEC61A2, ABCC6,
SRC, GYS1, ATP6V0C, AURKA, HOOK1, CALY, MNAT1, CLSPN, BAZ2A, TUBB6, LILRB3, ANKRD36BP2, HDLBP, FBXO11, UBE2L6, CAPNS1, ASGR1, CRYBB2P1, CETN3, GPR161, DAXX, UBE3B, LINC01565, BBLN, EFCAB14,
DUSP4
